Gene list: SARS-dORF6_12Hour_23935999_GSE47960
Species: Homo sapiens
Database: Harmonizome dataset GEO Signatures of Differentially Expressed Genes for Viral Infections
Study: GSE47960
Link: http://www.ncbi.nlm.nih.gov/geo/query/acc.cgi?acc=GSE47960
Set type: virus perturbation
Association: gene-virus associations by differential expression of gene following viral infection
Measurement: gene expression by microarray

Increased expression (300):
PREP, SNRNP48, BTN2A2, FOS, ZNF558, HES1, SUPV3L1, GATA6, IFIT5, KRT31, MED10, ZNF251, LIN7B, PHF10, FNBP1, P3H1, HOMER1, PRPF18, ELAVL1, WDR44, GLMP, ACVR2B, ZFP36, CBR1, FDX1,
RAB1A, PCNX3, FRA10AC1, PHLDB3, GSK3A, CRABP1, ACTR6, WDR91, NEDD1, ATP6AP1L, GSDME, RNF113A, THSD1, CCDC25, POLG, SMAD2, GPBP1L1, ANKRA2, STRAP, EIF2AK2, DDX28, CD55, RAB6C, LIMD2, LASP1NB,
ANGEL1, WDR26, CHCHD2, GEMIN2, RDX, SLC41A1, KIAA1958, CCNL1, PPP2CA, IRX1, METTL13, SIRT6, S100A6, TMA7, H4C16, FEM1A, ETV3, H1-0, HECA, TAB3, CGRRF1, POLR2G, SLC10A3, CREBL2, TFCP2,
ZNF217, ZNF71, SNAPC1, SNX16, ADAM10, INSIG2, NMD3, PGAP1, CLDN12, USP38, IL22RA1, EIF4E, ING2, SUMO2, MANF, CIAO2A, TRAPPC10, ANKRD20A11P, DIP2B, OTUD1, HSPA2, EGR1, MUL1, HTATIP2, KLHL12,
CAMSAP2, TM2D2, NMRK1, PARP2, EIF5, TAMM41, VKORC1, AP3S1, DONSON, C3orf38, CNOT4, C11orf24, PPP2R2A, LSM7, CEBPE, PLEKHA3, TGIF1, TP53BP2, SHC2, UBA3, ARL4A, ABR, PLSCR3, BRD2, EMC3,
WTAP, METTL4, C6orf62, EFL1, SERTAD3, RPRD1A, ZBTB45, RGS1, TMEM183A, DCUN1D1, MORF4L1, UBE2Q2, QRICH1, ATP5F1E, MRPL39, FUNDC2, RNF144B, ATP5PO, GABPB1, CNOT8, NFYA, LOC643454, SCNM1, RYK, MRPS6,
SKAP2, PPP3CC, RECK, IVNS1ABP, CCNQ, ZNF83, SVEP1, RCN1, ZNF222, ATP10D, RAB14, UBA2, FAM241B, HYAL3, SNRPB2, KRT19, YJU2B, MRPL51, TM2D3, MED7, POLR2H, MEMO1, GPN3, C10orf88, EDC4,
GLB1, SMS, MAP1LC3B, TCEAL9, ARHGEF11, CAPZA2, DAP3, FAM199X, STARD13, CUTA, FXYD1, ANXA11, WDR53, RPS8, BNIP2, USP33, COPG1, TMEM191A, ZMAT3, FARSA, ZBTB1, DENND3, CXADRP3, ATP6V1H, POP7,
SH3GLB1, ABCB6, CPOX, MORC2, HIF1A, LOC100270746, RBBP8, DHX58, ATXN10, MGAT2, CREB3, TSTD3P, SMN2, MAP3K7, TREML1, ARL8A, YIPF4, PPP1R10, IMPACT, ZDHHC6, ATG12, DTWD1, DNAJB4, ACAD8, LOC100507022,
TMED2, HSPA4L, PPP1R26, ATIC, CEP72, B3GALT6, DUSP23, GMFB, HAUS6, NR4A1, RPL38, PXK, LAMP2, PEX13, PDSS2, YTHDF1, TBCC, SRGAP2C, CACYBP, INS, GLOD4, SENP2, ICAM2, TXNL4A, FAM234B,
ISCA2, ANKRD10, MED14, HSDL2, GSTM3, PRR4, VSIG1, ARNT, HECTD2, RAP2A, KCNMB3, MAP4K3, SLC49A4, DCTN6, GRAMD4, VCPIP1, FNBP4, TWSG1, HPS4, MITD1, UBL5, SLC13A3, FANCB, ARL2BP, RRP1B,
ITFG1, ARMCX5, MAPKAPK5, KDM5C, ZDHHC24, ZNF133, KDM4C, NDFIP2, TPM3, KLHL29, EED, TAF12, CCDC126, VANGL1, CBFB, GGA3, OVGP1, MB21D2, MINDY3, SCOC, CACUL1, LOC440434, OPTN, EXOSC3, PDE6D

Decreased expression (300):
UBAP2L, CCDC43, YIPF5, ZNF302, MGARP, TRIM59, PLXNA1, NOLC1, DRD4, AGR2, CENPBD1P, UBE3C, SMARCE1, NDUFA7, NOL7, GSPT1, MLEC, PNO1, EIF4A3, CPT1A, TUBA3D, FGD5-AS1, PCMTD2, WSB1, PMS2P1,
MTIF2, HCN2, FAM120A, SP140, ZMAT2, CXXC5, SAP25, WASHC2A, IL13RA1, ERH, SLC26A1, SEC11C, LARS1, PABIR1, SEC23B, TMEM185B, ZNF785, DTX2, GAPVD1, EVL, PHAX, SEC63, TAF9, HNRNPK, GATD3,
B3GALNT2, KLHL27, NAA35, SLC35A5, SUPT16H, HLTF, SLX4, SNRPE, DICER1, LZIC, CYTH3, OSGEPL1, UBAP2, CD81, LARP7, LYRM2, CYFIP1, LOC100506031, AIMP2, H4C12, TUG1, ZNF35, PHF8, ZNF827, EPRS1,
CMC1, ZC3H7A, PRKDC, H3C1, PUS7, HINT1, RNPS1, TMEM126B, NLE1, SLC39A6, DIAPH1, PSMA4, TNFRSF9, NPLOC4, POLR2K, AGRN, COQ9, HNRNPUL1, MMACHC, GTF2A1, DPH2, RUFY2, CEP95, MPHOSPH8, HEATR5A,
PMPCA, SEC13, ARPC3, RSKR, BNIP3, CNGB1, TMEM128, ORMDL2, HMGB1, THAP6, EIF2AK4, ALDH9A1, SLC60A2, LGALS3, POT1, SEC31A, CAMK2G, DDX55, RBM5, GART, CLK1, INVS, SPATA20, MAML2, ZNF510,
TXLNG, RNASEH1, COPB1, PMS2P2, FOXO3, KIAA0319L, TIMM8B, NGLY1, SH3RF1, TBC1D14, USP42, SLC35E3, OVOL1, SETD2, PPP2R5E, KAT6B, AP1G1, RIOK1, EIF3J, LRRC58, TPP1, SERP1, FKBP9, AKAP13, LOC100190986,
SYK, EXOC3, PARS2, TMBIM6, DET1, ADAR, REST, SF3B3, ARHGAP32, CTPS1, PDCL3, VPS4B, ARAP3, RBM25, MAN2B2, ZFR, SKI, ANKRD20A5P, SRSF11, CCDC86, NAT10, POLR1G, CYCS, MAN1B1, ZMYND8,
MTOR, CHMP1A, BRD7P3, BIVM, MED13, OGFOD3, OTUD7B, FBXO45, DDX17, SAMD4B, TUSC1, HNRNPA3, ELF1, FKBP11, PKN2, CERS6, C17orf75, EP300, HDAC1, ZNF764, EFNB2, LOC100130744, DDX18, SPG11, KLHL23,
SP3, DYRK1A, SEC24D, KHDC4, GEMIN5, CHURC1, SETD3, EIF4G1, SLC25A46, C5orf24, PPIA, PGLS, LUC7L, PARN, FBXO11, UBXN2A, IL1R2, SUMF2, PARM1, PSMA7, EEFSEC, RWDD2A, NAV2, NOL9, TSLIG3A,
PTMA, HACD3, EEF1A1, DOLPP1, LRP5, TMEM70, TEX261, XPO7, PON2, TTC3, CDK13, MLLT10, PUM1, SDSL, SELENOF, LRRC37A2, NSD3, ZNF22, IKBKB, ETV6, TIGD6, NIP7, CCDC85C, PSMA1, SUOX,
ALCAM, NOP14, SAFB2, MTMR1, ING5, STX17, MAP2K1, GOLM2, TIPRL, PHF21A, NPEPPS, NFX1, LUC7L3, RGPD2, CRTC1, EXOC7, ZBTB35, GNA12, CARMIL1, KPNB1, PDE7A, AMPD2, LAMB1, UBE2V1, TECPR1,
ANP32E, FIBCD1, GOLGA2, CCDC174, SH3KBP1, NCOA3, CARD6, UBL4A, RPS6KB2, VKORC1L1, TOB2, AGAP10P, ARHGAP1, MYO10, CTCF, TRIR, PIGY, N4BP1, SMG6, COG5, NUP54, POLE3, FPGS, ZNF708, CLPTM1L
